Genes Down-Regulated In Myotonic Dystrophy 2 Markers In Human Vastus Lateralis GSE45331
Mus musculus, Enrichr library HDSigDB Mouse 2021

Study: GSE45331
Set type: gene signatures collected for Huntington's disease research
Resource: https://www.hdinhd.org/

Genes (214):
Vwa8, Ilkap, Mapk12, Marchf3, Ica1, Jsrp1, Ryr1, Gas2l2, Ppp2r2d, Dhrs7c, Ano5, Scarb1, Stat2, Rpp14, Cd38, Man2a2, Med16, Hacl1, Uros, Scrib, Nmt2, Yaf2, Ubiad1, Parvb, Ndfip1,
Atf4, Stom, Fam220a, Tjap1, Spsb1, Sgf29, Srebf1, Lsmem1, Cnga1, Spg7, Slc14a1, Eef1b2, Flrt3, Ints1, Cep85, Dyrk1a, Uqcr11, Cadm2, Nt5c2, Abcf2, Ergic1, Tssc4, Ggt7, Ppp4r3b, Phldb1,
Clock, Atp2b2, Zswim8, Rab12, Pafah1b1, Rad54l2, Ywhab, Evi5, Vsig10, Pomt1, Axin2, Usp53, Slc18b1, Lgr5, Cacna2d3, Bcl6, Rnpep, Smarcd3, Flii, Simc1, Acss2, Nupr1, Abcb10, Acox1, Szt2,
Zdhhc16, Ncoa3, Hsf1, Hirip3, Stard10, Farsb, Stx16, Acsm5, Anxa7, Eif2b3, Fxyd1, Fubp3, Hsd17b7, Fbxo32, Cul3, Fhod1, Ptpn14, Mia2, Eef2k, Bhmt2, Usp49, Nsun4, Cbx1, Ddb1, Ubap2,
Pnpla7, Unk, Sdhaf4, Rbm14, Ttc27, Slc25a20, Adk, Phpt1, Tpcn2, Snx20, Abcc5, Cnst, Capn7, Nfe2, Hnrnpm, Ahsp, Zmym1, Dnajb12, Nrde2, Adrb2, Tmem42, Pilrb2, Pcbd1, Ranbp2, Nr2c2,
Wsb1, Slc11a2, Rbm5, Ptpn11, Dazap1, Cped1, G3bp2, Jph2, Acox2, Scp2, Lactb2, Ndufv3, Rps6ka3, Ankhd1, Zfyve26, Mtmr14, Cfap46, B4galt7, Ints10, Yrdc, Kbtbd12, Hnrnpdl, Srpk2, Pogz, Amt,
Pde7a, Ccdc32, Exosc10, Aldh1a7, Amacr, Ahr, Eif2s2, Hhatl, Impa2, Btbd1, Naa38, Clk4, Slc38a3, Nmrk1, Rfng, Galnt3, Fam133b, Lmo1, Slc37a4, Secisbp2, Mfsd11, Trdn, Dennd4c, Pole, Eif2ak4,
Slc5a8, Haus2, Fbxw4, Upp1, Dis3l, Slc2a8, Cdnf, Casz1, Rbm33, Tsen2, Mrpl37, Kcnt1, Csf2ra, Calcoco2, Lrrc20, Clk1, Ccdc9b, Alkbh3, Alpi, Hacd4, Agt, Asb15, Gtf2i, Kat2a, Alkbh7,
Gas2, Ppm1b, Btbd2, Rbfox2, Sec24b, Abhd18, Phf10, Mcm8, Phyhd1, Ptp4a2, Pan2, Pdpr, Cflar, Ankfy1
